Organism: Homo sapiens
Source: Enrichr library LINCS L1000 Chem Pert
Set type: genes differentially expressed after treatment with a drug or compound
Resource: https://clue.io/

Up-regulated or higher (14):
BRD3OS, CCND2, HUNK, IDUA, LAMP1, MAP2K2, MAPKBP1, MEIS3P1, MTMR7, NBR1, NCR3, PRPF4, RPA2, YRDC

Down-regulated or lower (4):
CALM1, ASAP3, CENPS, ADAM23

Set: CPC015 MCF7 6H-picrotoxinin-10.0
